Organism: Homo sapiens
Source: Enrichr library LINCS L1000 Chem Pert
Set type: genes differentially expressed after treatment with a drug or compound
Resource: https://clue.io/

Up-regulated or higher (44):
- ADD3 (adducin 3)
- ANK3 (ankyrin 3)
- ANPEP (alanyl aminopeptidase, membrane)
- CAPN2 (calpain 2)
- CAST (calpastatin)
- CD24 (CD24 molecule)
- CD36 (CD36 molecule (CD36 blood group))
- CDH1 (cadherin 1)
- CEACAM1 (CEA cell adhesion molecule 1)
- CFD (complement factor D)
- CHN1 (chimerin 1)
- CRELD2 (CRELD disulfide isomerase 2)
- CXCL12 (C-X-C motif chemokine ligand 12)
- CXCL14 (C-X-C motif chemokine ligand 14)
- CYP1B1 (cytochrome P450 family 1 subfamily B member 1)
- DCLK1 (doublecortin like kinase 1)
- DDX17 (DEAD-box helicase 17)
- DEGS1 (delta 4-desaturase, sphingolipid 1)
- DNAJC6 (DnaJ heat shock protein family (Hsp40) member C6)
- EAPP (E2F associated phosphoprotein)
- EFHD1 (EF-hand domain family member D1)
- ELANE (elastase, neutrophil expressed)
- GALC (galactosylceramidase)
- GDPD5 (glycerophosphodiester phosphodiesterase domain containing 5)
- HIGD1A (HIG1 hypoxia inducible domain family member 1A)
- HSPA8 (heat shock protein family A (Hsp70) member 8)
- MME (membrane metalloendopeptidase)
- MPO (myeloperoxidase)
- MRPL19 (mitochondrial ribosomal protein L19)
- NEFL (neurofilament light chain)
- OLFM4 (olfactomedin 4)
- PON2 (paraoxonase 2)
- POSTN (periostin)
- PPOX (protoporphyrinogen oxidase)
- PRDX2 (peroxiredoxin 2)
- PRKAG2 (protein kinase AMP-activated non-catalytic subunit gamma 2)
- PSAT1 (phosphoserine aminotransferase 1)
- RHAG (Rh associated glycoprotein)
- RHOBTB3 (Rho related BTB domain containing 3)
- SOX10 (SRY-box transcription factor 10)
- SRGN (serglycin)
- TFAP2A (transcription factor AP-2 alpha)
- TRAK2 (trafficking kinesin protein 2)
- VCAN (versican)

Down-regulated or lower (16):
SLPI KRT5 F3 YWHAE TP53 KRT10 NDRG1 MGP NQO1 CD44 WDTC1 CNR1 PLXNC1 SCG5 TPM2 CD163

Set: LJP009 HA1E 24H-TAK-715-3.33
